Organism: Homo sapiens
Source: Harmonizome dataset GEO Signatures of Differentially Expressed Genes for Gene Perturbations
Set type: gene perturbation
Association: gene-gene associations by differential expression of gene A following perturbation of gene B
Measurement: gene expression by microarray

Increased expression (262):
AADAT, ACTA2, ACTRT3, ACYP2, AGA, AGFG2, AGO2, AHSA2P, AKR1C2, AKR1C3, AMMECR1L, ANKRD33B, ANKRD7, AP1S1, APOL4, ARC, ARHGEF17, ARMCX5, ATF7IP2, ATP6V0A2, ATP6V1E2, AVPI1, BAX, BDP1, BEST2,
BLOC1S3, CACHD1, CALCOCO1, CAST, CBR1, CCDC169, CCR10, CCT8L2, CD163L1, CD82, CDADC1, CDK11A, CEP72, CEP83-DT, CHIC2, CHRAC1, CKM, CLEC16A, CLIP4, CNKSR3, CNN2, CNNM1, COG7, COMMD7, CORO6,
COX5B, CPXM1, CXCR5, CYP39A1, CYP51A1-AS1, DACT1, DBT, DDHD2, DLK1, DNM3OS, DOK5, DPP3, ECM1, EDA2R, EGR1, EIF1AY, EMB, EMC3-AS1, ENSA, FADS3, FAM218A, FAM226B, FAM53C, FAM86C1P, FBP1,
FBXL15, FHDC1, FHIP1B, FLJ45482, FLVCR1-DT, FOXO4, FTH1, FTL, GAA, GLYCTK, GOLGA8B, GPR137B, GPR137C, GRHL3, GRIN1, GSTA1, GSTA3, GUCA1A, H19, H2BC21, HAMP, HAO2, HES4, HLA-C, HMX1,
HNRNPU, HOXB1, HOXC4, HOXC8, HS3ST5, HSPA14, IFI44, IGFN1, IL17D, IMPDH2, ING4, INTU, IQCC, ITPK1, KCNH3, KDM7A, KLF3-AS1, KRABD2, KRI1, KRT85, L3HYPDH, L3MBTL3, LAX1, LHX4-AS1, LINC00632,
LINC00641, LINC01000, LINC01134, LOC100132874, LOC100134445, LOC100134937, LOC100506325, LOC283731, LOC285835, LOC286272, LOC339666, LPP, LYZL4, MAFG, MAGI3, MALAT1, MAP3K12, MED10, MIAT, MIR124-1HG, MIR21, MIR30C2, MOK, MPHOSPH6, MRPL27,
MRPL38, MSC, MT-CO1, MT-ND6, MTA2, MTCH1, MUC19, MYPOP, NANOS3, NEB, NENF, NIBAN3, NQO1, NRBP2, NRXN2, NUDT2, ORAI1, OSBPL7, P2RX3, P2RY6, PCK2, PCLAF, PEX5L, PFKM, PHF12,
PILRB, PLP2, PLSCR4, PORCN, PPP1R16A, PPP1R9A, PPT2, PTPN7, RAB11A, RAB32, RBFA, RBMX2, REEP6, RGS22, RIMBP2, RIN1, RLN2, RNF121, S100A11, SCAMP1-AS1, SCARNA17, SCUBE3, SDSL, SEC31B, SEL1L3,
SEPTIN3, SESN2, SHANK2-AS2, SHKBP1, SLC25A39, SLC26A10P, SLC35B1, SLC5A11, SLC5A8, SLC75A1, SMCP, SMG1P5, SMIM30, SMKR1, SNHG12, SNHG6, SRXN1, STRIP2, SUSD1, SVOP, SWSAP1, SYNE3, TADA2A, TAF1D, TBC1D1,
TBC1D32, TDRD10, TEN1, TMCO1, TMEM120B, TMEM132E, TNFAIP3, TRAF3IP3, TRHR, TRIM16, TRIM52, TRNT1, TSSK6, TTC28-AS1, UBA2, UBXN8, ULK1, UNGP2, USP35, VPS50, WAC-AS1, WDR5B, WDR73, WRN, ZBED3-AS1,
ZFP41, ZMYM2, ZMYM6, ZNF12, ZNF155, ZNF205, ZNF222, ZNF280C, ZNF30, ZNF530, ZNF740, ZNF883

Decreased expression (210):
ABCD2, ADAR, AMN, ANKRD13B, AP5S1, APBA2, APOBEC3B, APOBEC3F, ARRDC4, ARSJ, ATP1A3, ATXN7L1, BAHCC1, BARX1, BBS5, BCS1L, BLVRB, BMX, CACNG1, CAMK2D, CCDC144A, CCDC63, CCDC66, CCNK, CD101,
CD300LG, CDH20, CDR2, CENPO, CEP170B, CHAC1, CHAT, CLASP1, CLDN16, CNOT6L, CNTFR, COL9A3, COLGALT1, COP1, CPS1, CROCC, CT55, CTIF, CYB5R2, DDAH1, DGAT1, DHFR2, DNAL4, E2F8, EEF1A1,
EEIG2, ENDOD1, EOGT, ERVV-1, FCER1G, FLRT1, FOSL2, GBP1P1, GBX1, GJB3, GLIS1, GNS, GP1BA, GPATCH1, GPR26, GRIN3B, GRM2, GUCD1, H2BC14, HNF1B, HPX, IFT70A, IGHE, IL17RB, INE1,
IQCE, ITGB1BP1, ITPRIPL1, JDP2, JOSD2, KCNIP2, KIF24, KLHL29, KPNA3, KRT17P5, LAG3, LAMC2, LINC00515, LINC00523, LINC00942, LINC01181, LINC01511, LMBR1L, LMBRD2, LOC100134822, LOC100272216, LOC100506497, LOC100507443, LOC100507557, LOC100996255,
LOC101927164, LOC147791, LOC221272, LOC221946, LOC283270, LRP4, LRRC56, MAP1LC3A, MAP9, MATK, MAX, MBTPS1, MED28, MEIG1, MFSD6L, MORC4, MOV10, MRM1, MRPS23, MYH14, N4BP2, NDUFB6, NTSR2, NUCB1, NUP35,
PAIP2, PAIP2B, PAOX, PAX1, PCDHB16, PEX12, PIH1D2, PINK1, PLCB2, PLEKHO2, PMCH, PPM1M, PPP1R9B, PRKACA, PRR12, PRSS21, PRSS23, PSD, PSMG1, PTH2, PUS10, RAB11B, RAC3, RBFOX3, RHOG,
RNF150, RNF208, RPL35, RPS5, RSL1D1, RUNDC3B, SCAMP4, SHISA4, SHROOM1, SLC10A1, SLC22A3, SLC25A15, SLC25A6, SLC29A1, SLC5A5, SLC60A1, SLC7A14, SNORA78, SNX15, SPA17, SPATA2L, SPEN-AS1, SPRR2B, STK11, SVOPL,
TAF1L, TAS2R13, TCF3, TECPR2, TEKT4P2, TFAP4, TLR2, TM7SF2, TMEM200B, TMEM63B, TMEM63C, TMIGD2, TP53, TRIM26, TRIM67, TRIM72, TRIQK, TRPA1, TSC22D1, TSEN2, UCHL3, VPS13B, VSTM2A-OT1, VWCE, XAGE-4,
XRCC3, YAP1, ZBTB6, ZNF235, ZNF280B, ZNF461, ZNF514, ZNF528, ZNF697, ZNF75A

Gene set: DPP3_OE_GDS2653_650_human_IMR-32 neuroblastoma cells
Study: GDS2653
Link: http://www.ncbi.nlm.nih.gov/geo/query/acc.cgi?acc=GDS2653
